Set: MGS837 Murine age24wk myocardium genetically fat obese leptin def v WT GSE16790
Species: Mus musculus
Database: Enrichr library SysMyo Muscle Gene Sets
Study: GSE16790
Set type: genes differentially expressed in disease samples or models against controls
Resource: http://sys-myo.rhcloud.com/

Up-regulated or higher (192):
2310022A10Rik, 2310022B05Rik, 4930481A15Rik, Abcb8, Abr, Adamts1, Adamts7, Adig, Adm, Adra1b, Ak4, Amotl1, Amy1, Apbb1, Apold1, Arhgef11, Arhgef19, Atp6v0a1, AW209491, Bdh1, Bmal1, Bpifb2, Cacna1s, Cacnb2, Cacng6,
Calm3, Cdc42ep4, Cdkn1a, Cdo1, Cds1, Cep85, Cfap119, Cfap68, Chn1, Cited2, Cog6, Coxfa4l2, Csdc2, Cyb5b, Cyp26b1, Cyp2b10, Cyp2d22, Cyp4f13, D930028M14Rik, Ddah1, Ddit4, Dennd1a, Dglucy, Gpt, Dusp8,
Dync2i2, Dyrk1a, Edn3, Eef2k, Eepd1, Egln3, Ehbp1, Eln, Entpd5, Eps15l1, Errfi1, Fez2, Fgd1, Fhl1, Fxyd6, Fzr1, Gata4, Gja1, Gm10643, Gorasp2, Gpatch3, Gpr22, Gsk3a, Gsta4, Gstz1,
Haghl, Htatip2, Htra3, Igfbp3, Igfbp5, Inhbb, Inpp5a, Itga5, Itgb1bp2, Kcna5, Kcng2, Kcnj11, Kcnj3, Kcnk1, Kcnk3, Klhl40, Lbh, Lclat1, Lhx3, Lingo3, Lmcd1, Lmf1, Lrrc39, Lrrc3b, Magi3,
Mamdc2, Maob, Map1lc3a, Mapda, Mcam, Mdp1, Med26, Mlf2, Mocs3, Mpi, Mrpl14, Ms4a15, Psap, Mtor, Myot, Nedd9, Nfil3, Nipsnap2, Nkx2-5, Nploc4, Nqo1, Nuak1, Nudt4, Ociad2, Oplah,
Otud1, Pcbp4, Peg3, Pfkl, Pik3r3, Plekhf1, Poldip2, Ppil1, Prepl, Ptgds, Pth1r, Ptpa, Rab3a, Rab40b, Rab7, Rapgef1, Rasl10b, Rcor2, Rhob, Rtkn, S1pr1, Sacs, Scube2, Sdk2, Sh3glb2,
Sh3rf2, Slc12a7, Slc17a7, Slc22a3, Slc25a36, Slc27a1, Slc35f5, Slc41a3, Slc8a1, Smtn, Smtnl2, Snrpn, Snx32, Spock2, Spon2, Spry1, Spsb3, Stc2, Stk24, Stom, Tecr, Tesk1, Tfcp2, Tmem38a, Tmem38b,
Tnni3k, Trabd2b, Trmt5, Trmu, Ttc7b, Uchl1, Usp20, Vegfa, Vsig10l, Vstm4, Wdr1, Wdr35, Ykt6, Zfp106, Zfp346, Zfp428, Zfpm2
